Gene list: LJP006 PC3 24H-dasatinib-0.04
Species: Homo sapiens
Database: Enrichr library LINCS L1000 Chem Pert
Set type: genes differentially expressed after treatment with a drug or compound
Resource: https://clue.io/

Up-regulated or higher (47):
- A2M (alpha-2-macroglobulin)
- ABLIM1 (actin binding LIM protein 1)
- ADAM28 (ADAM metallopeptidase domain 28)
- AGR2 (anterior gradient 2, protein disulphide isomerase family member)
- ALDH1A1 (aldehyde dehydrogenase 1 family member A1)
- AQP3 (aquaporin 3 (Gill blood group))
- ATP2B4 (ATPase plasma membrane Ca2+ transporting 4)
- AZGP1 (alpha-2-glycoprotein 1, zinc-binding)
- BTBD3 (BTB domain containing 3)
- CD59 (CD59 molecule (CD59 blood group))
- CLU (clusterin)
- DDX42 (DEAD-box helicase 42)
- EIF2S3 (eukaryotic translation initiation factor 2 subunit gamma)
- ELF3 (E74 like ETS transcription factor 3)
- GABRP (gamma-aminobutyric acid type A receptor subunit pi)
- GLUL (glutamate-ammonia ligase)
- GUSBP11 (GUSB pseudogene 11)
- H2AC6 (H2A clustered histone 6)
- H2BC5 (H2B clustered histone 5)
- IGFBP7 (insulin like growth factor binding protein 7)
- LEPR (leptin receptor)
- MEIS1 (Meis homeobox 1)
- MSX1 (msh homeobox 1)
- NDRG1 (N-myc downstream regulated 1)
- NEAT1 (nuclear paraspeckle assembly transcript 1)
- NFIB (nuclear factor I B)
- NRN1 (neuritin 1)
- OGT (O-linked N-acetylglucosamine (GlcNAc) transferase)
- PDLIM5 (PDZ and LIM domain 5)
- PIK3C2B (phosphatidylinositol-4-phosphate 3-kinase catalytic subunit type 2 beta)
- PIK3R3 (phosphoinositide-3-kinase regulatory subunit 3)
- PLAAT4 (phospholipase A and acyltransferase 4)
- PODXL (podocalyxin like)
- PSCA (prostate stem cell antigen)
- RBM47 (RNA binding motif protein 47)
- RSRP1 (arginine and serine rich protein 1)
- S100P (S100 calcium binding protein P)
- SEL1L3 (SEL1L family member 3)
- SLC2A10 (solute carrier family 2 member 10)
- TBC1D4 (TBC1 domain family member 4)
- TIAM1 (TIAM Rac1 associated GEF 1)
- TM4SF1 (transmembrane 4 L six family member 1)
- TNFRSF21 (TNF receptor superfamily member 21)
- TSPAN8 (tetraspanin 8)
- TTC39A (tetratricopeptide repeat domain 39A)
- USP6NL (USP6 N-terminal like)
- VNN1 (vanin 1)

Down-regulated or lower (22):
NPTX2, HBB, CEP15, ST3GAL5, NETO2, IRF8, MAL, ACKR3, CHMP4A, MYBL1, CSTA, CXCL8, IGFBP3, UCHL1, DPT, TXNDC9, CDKN1A, SEC61G, CCL20, HSPA8, BIRC3, DSE
